Organism: Homo sapiens
Source: Harmonizome dataset CM4AI KOLF21J CRISPRi Gene Perturbation Atlas
Set type: gene perturbation
Association: gene-gene perturbation associations by differential expression of gene A following perturbation of gene B
Measurement: gene expression by RNA-seq

Increased expression (257):
CHI3L2, CFAP65, C5AR2, MITF, PASD1, TMEM88, IL18, ZNF750, GRIA2, MYBPC1, HSD3B7, CFAP45, PLIN4, PARP15, EGR2, RHOJ, SYT5, PTGER3, ACOT12, MPL, PLA2G5, LRRC32, SLC10A4, TBX22, CFP,
SIRPB1, PRODH2, EPPIN, SLC5A1, ASPDH, USP26, SPAM1, ALG10B, SPINK7, SLC46A2, SLC46A3, NPAP1, TMEM176B, ROBO4, HCRTR1, CD160, CLEC19A, ADTRP, GPR21, SPINK13, GMFG, TNS4, MROH6, C8orf74, LGR5,
OR51T1, TAS2R19, PRDM12, GUCY2D, SFTPB, GADL1, SGPP2, SH2D7, TMEM171, FOXR1, KCNJ4, KTN1, SSTR5, GPR26, CA9, TTC1, CEMP1, CSNK2A2IP, KNL1, METTL26, CLDN16, TRPC7, SIM1, RHCG, RD3,
LMNTD1, ZMYM5, OR9H1, TSPAN1, CPHXL2, VEGFD, CCN5, CIMIP2C, LY6S, NHERF4, C1orf232, PRRT1B, C17orf113, LOC124903372, ODAPH, CBY2, GARIN1A, DIPK1C, REP15, GATA1, OSTN, MEOX1, TEX101, CCDC17, RHOXF2,
TMEM229A, RGS9BP, SLCO1B3, SRL, SBK3, LAPTM5, FAM90A26, AMHR2, AMPH, PDE1B, CSAG3, NDP, RNF183, POU2F3, UGT2A1, SOAT2, TMEM119, WNT9B, FMR1NB, C7orf57, SLC12A3, LURAP1L, BMP5, ZP1, F2RL3,
SLC6A12, PAGE4, HUS1B, FAM209A, ALOXE3, SERPINA5, CLEC18C, ZFP92, TTC16, ZNF596, OAZ3, CYSLTR1, CTAGE1, HS3ST6, FOXP2, IL17REL, FNDC1, FNDC8, APLNR, TNR, AQP8, AQP3, CXCR4, CXCR2, FSHR,
HK3, SERPINB8, MEPE, LMX1A, WNT4, TTC22, SMPD3, FCER1G, VMO1, OR52N4, EIF4E1B, B3GAT2, LGALS12, CD27, HSD11B1, PTPN20, ITGA10, ITGB7, TF, DMRT1, NTN3, RPTN, OTOP3, OTOP1, CTSW,
HIGD2B, KRTAP2-3, XCR1, ARSH, CLCNKB, FUT3, NPAS4, SOST, OR5A1, RP1, CAMK2N1, NOS2, LAMP3, TCN1, SLC51B, MYNN, CCDC166, PSG11, TGM1, DCAF8L2, SP100, ABCA10, SLC39A12, MYO16, MYO1A,
GBA3, OVCH1, SERPIND1, RORC, TMEM132C, ADAM29, DNAJC25, WDFY4, LPAR5, ECHDC2, SPAG9, MDFI, ZNF677, DPY19L3, STK39, SLA2, LRG1, BNIP1, BNIPL, THUMPD2, TSHR, SBK1, MBOAT7, CYTH1, AGL,
GTPBP6, RAB3C, LURAP1, NPTN, TRIM69, TMEM208, SRXN1, TDP2, USP45, ASAH1, HINT1, PFDN4, STX1B, H2BC21, FGD5, KCNJ12, SEPTIN2, CHST14, FBXO2, CARNMT1, MICB, NPTX1, DDX54, CALR, LARP1,
FAM171A2, TMEM43, SYNC, ADHFE1, TCN2, SP6, TSC22D4

Decreased expression (141):
PSTPIP1, C1QTNF3, ZNF582, CNGA1, AKAP14, SYBU, CBX4, CRYL1, DOC2B, PRR19, ADAM28, DENND2D, HNMT, CRLF2, STC2, ZNF324B, H4C12, TMEM79, ANGPTL3, PRODH, SAMM50, TRPV6, CXCL2, DEFB131B, NUDT18,
SHE, EGLN1, LANCL1, CIMAP2, SNAI2, DGKB, NSD3, UBE2H, B3GNT3, ITIH2, MUSK, CEP295NL, ZMAT5, SPDYE6, CLDN6, POLR2B, ING4, CGREF1, RANBP9, C1QTNF2, FAAH, GPR75, AKR7L, SLC15A5, LMO2,
PKD1L1, SERPINE3, SLMAP, CFAP100, DNAI7, MTBP, LOC112694756, PSPN, GLRA1, PRAF2, SLC5A5, MIEF2, KIF26A, AZIN2, RSPH10B2, MAN2A1, APBB1IP, CFI, MRPS23, CRYBA1, KCNK7, CNTD1, GEMIN4, TEKT5, ADRA1A,
SMG1, EVI2A, PCDHGA5, CLEC4C, RALGAPB, EXO5, CLPSL2, GLIPR1, GPNMB, AFF3, RCHY1, TAF5L, HDAC4, CAP1, LRRC4B, ABITRAM, ABHD17C, NICN1, UBA3, CRIP1, MAT1A, CRACR2B, ETNK2, CLDN15, TMEM165,
NCOA2, MMS19, NDRG3, LPAR1, LIN7A, RAG1, AGA-DT, EOLA1, DNAJB7, NOTCH4, UBQLN4, POT1, MAPK10, NEK6, COMMD2, SHLD2, GORASP1, SECISBP2, NIPA2, ADRA1D, INSR, ACADM, AHR, STYX, NGLY1,
NADK2, MAGED1, NEDD1, TSPYL5, HMGN1, ABI1, ZNF808, TSEN54, SEC24A, RET, ZNF516, DOLPP1, ZBTB24, PDSS2, ZNF572, FANCL

Set: CHST4
carbohydrate (N-acetylglucosamine 6-O) sulfotransferase 4. This gene encodes an N-acetylglucosamine 6-O sulfotransferase. The encoded enzyme transfers sulfate from 3'phosphoadenosine 5'phospho-sulfate to the 6-hydroxyl group of N-acetylglucosamine on glycoproteins. This protein is localized to the Golgi and is involved in the modification of glycan structures on ligands of the lymphocyte homing receptor L-selectin. Alternate splicing in the 5' UTR results in multiple transcript variants that encode the same protein. [provided by RefSeq, Oct 2009] (NCBI Entrez Gene Database, 10164)
